Organism: Homo sapiens
Source: Enrichr library SysMyo Muscle Gene Sets
Set type: genes differentially expressed in disease samples or models against controls
Resource: http://sys-myo.rhcloud.com/

Up-regulated or higher (10):
- KDM5D (lysine demethylase 5D)
- IRX3 (iroquois homeobox 3)
- TXLNGY (taxilin gamma Y-linked (pseudogene))
- DDX3Y (DEAD-box helicase 3 Y-linked)
- USP9Y (ubiquitin specific peptidase 9 Y-linked)
- DAAM2 (dishevelled associated activator of morphogenesis 2)
- TTTY14 (testis expressed transcript, Y-linked 14)
- EIF1AY (eukaryotic translation initiation factor 1A Y-linked)
- RPS4Y1 (ribosomal protein S4 Y-linked 1)
- NDRG4 (NDRG family member 4)

Gene list: MGS389 Human biceps after 12wk resistance training male v female GSE24235
Study: GSE24235
